Organism: Homo sapiens
Source: Harmonizome dataset LINCS L1000 CMAP Signatures of Differentially Expressed Genes for Small Molecules
Set type: small molecule perturbation
Association: gene-small molecule associations by differential expression of gene following small molecule perturbation
Measurement: gene expression by L1000 assay

Increased expression (59):
1060P11.3 ACP3 APOD ASS1 BID C1QB CA2 CCR7 CD163 CD74 CDCA4 CLCA4 COL11A1 CRYAB CYTL1 DBN1 DDIT4 DEPTOR DNAJB2 GADD45B GAL GATM GPI H1-2 HSD17B6
ID2 IMPA2 KCNK1 KLK10 KLK11 KRT13 LAPTM4B MPO MTSS1 MTUS1 NLRP2 NXN OLFM4 PIR PLAC8 PLPP1 POLE2 PRAME RARRES2 RHOBTB3 RNF144A RRAGD S100A7 S100A8 S100A9
SERPINB3 SLC39A8 SPON2 STAB1 STOM TBL1X TMT1A TPD52L1 WFDC1

Decreased expression (85):
AREG LTF PTPRN2 DACH1 TACSTD2 CHIC2 EPHA2 TSPAN8 CXCL14 BEX1 CLU CCN2 MAFF AZGP1 LAMA3 G0S2 HMGA2 CXCL8 SDC4 JUN PRKCZ UAP1 CCNL1 CEP15 DKK1
SOX9 STX1A SERPINA1 JAG1 PTGS2 ENC1 PDGFRA SLC16A6 THBS2 AIM2 TLR4 GSAP EGR3 VEGFA DKK3 ERBB4 VCAN CDH2 ARL4C TPBG OSBPL8 PIP CD24 SPRY2 DUSP14
CD1E AXL KRT18 MYC PLOD2 ETV5 CX3CR1 CRIM1 IER5 NELL2 PRKACB FTH1 ARHGAP29 FGF13 ADIRF CCN1 CXADR RGS4 IL13RA2 MLPH CPB1 FOSL1 AMIGO2 CCND1 TRBC1
RTN1 GEM DUSP6 PHLDA1 RGS5 SCNN1A PHLDA2 EREG HBEGF CD59

Gene list: BRD-K49865102_PD-0325901_HS578T_3_h_3.33_um
